Perturb_12951_KD_ALKBH5_SRP247667
Homo sapiens, Harmonizome dataset PerturbAtlas Signatures of Differentially Expressed Genes for Gene Perturbations

KD perturbation targeting ALKBH5 in MOLM-13 cell line (Study accession: SRP247667) (PerturbAtlas)

Set type: gene perturbation
Association: gene-gene perturbation associations by differential expression of gene A following perturbation of gene B
Measurement: gene expression by RNA-seq

Increased expression (100):
ACSM1, THUMPD1, PSAP, TTYH1, NTNG1, FTL, PGAM2, PRTN3, DEXI, FHIP2B, GJD3, FLNA, NECTIN3, LYZ, HLA-DRA, AHNAK2, TIFAB, NPB, SPSB3, HYI, PPP1R27, IMPDH2, RNF213, GRN, PLEK,
ALOX12, SLC26A1, CIMAP1B, PLTP, SLC22A16, CST3, MAPK8IP3, TRIM46, DXO, SLA, TMEM115, SRGN, DNAJB13, ZNF394, SLC25A22, PCGF3, MS4A6A, HDAC9, BBC3, FAM20C, S100A11, TYROBP, GP1BA, CCR2, TYMP,
CNN2, METRN, RPL13, RPS19, PARP10, TRPT1, CHCHD10, ELANE, SERF2, PLEKHG1, TMSB4X, SERINC4, NDUFAF3, STAT2, BSN, GRINA, ZNF469, RNASEK, AP1G2, TYK2, LINGO3, TTYH3, LIMA1, GAA, FERMT3,
SAMHD1, CYP2F1, ZCWPW1, HLA-DQA1, CREG1, CLCN7, FOXH1, TTN, ABCA7, MRAP, RAB26, FUT4, CTSD, SPTBN5, TPM4, DBNL, SLAMF9, IRAK1, C10orf105, CCDC78, LYSMD1, GRTP1, RPL37A, WDR24, RANGRF

Decreased expression (100):
- INTS8 (integrator complex subunit 8)
- LCORL (ligand dependent nuclear receptor corepressor like)
- ENOSF1 (enolase superfamily member 1)
- TRIM59 (tripartite motif containing 59)
- MKI67 (marker of proliferation Ki-67)
- ITFG2 (integrin alpha FG-GAP repeat containing 2)
- EXOSC9 (exosome component 9)
- MPO (myeloperoxidase)
- FAM149B1 (family with sequence similarity 149 member B1)
- TMPO (thymopoietin)
- FBXO22 (F-box protein 22)
- MAPK7 (mitogen-activated protein kinase 7)
- PKMYT1 (protein kinase, membrane associated tyrosine/threonine 1)
- KMO (kynurenine 3-monooxygenase)
- HMGB2 (high mobility group box 2)
- POLR3H (RNA polymerase III subunit H)
- LRRC41 (leucine rich repeat containing 41)
- CENPF (centromere protein F)
- VIL1 (villin 1)
- GYG1 (glycogenin 1)
- TOP2A (DNA topoisomerase II alpha)
- PAQR4 (progestin and adipoQ receptor family member 4)
- DNAH11 (dynein axonemal heavy chain 11)
- MRPS18C (mitochondrial ribosomal protein S18C)
- MTMR2 (myotubularin related protein 2)
- VRK2 (VRK serine/threonine kinase 2)
- SMC4 (structural maintenance of chromosomes 4)
- ADCY3 (adenylate cyclase 3)
- LMLN (leishmanolysin like peptidase)
- ANKS1B (ankyrin repeat and sterile alpha motif domain containing 1B)
- C1QL3 (complement C1q like 3)
- STMN1 (stathmin 1)
- BBIP1 (BBSome interacting protein 1)
- DEK (DEK proto-oncogene)
- C3orf80 (chromosome 3 open reading frame 80)
- MFSD6 (major facilitator superfamily domain containing 6)
- ETFRF1 (electron transfer flavoprotein regulatory factor 1)
- MCM3 (minichromosome maintenance complex component 3)
- KIF7 (kinesin family member 7)
- IFT80 (intraflagellar transport 80)
- MTIF3 (mitochondrial translational initiation factor 3)
- VAT1L (vesicle amine transport 1 like)
- OTUD4 (OTU deubiquitinase 4)
- UTP23 (UTP23 small subunit processome component)
- CLCC1 (chloride channel CLIC like 1)
- EML5 (EMAP like 5)
- MYBL2 (MYB proto-oncogene like 2)
- B3GAT2 (beta-1,3-glucuronyltransferase 2)
- POLG (DNA polymerase gamma, catalytic subunit)
- KCNMB3 (potassium calcium-activated channel subfamily M regulatory beta subunit 3)
- PRIMPOL (primase and DNA directed polymerase)
- MCM4 (minichromosome maintenance complex component 4)
- DHX32 (DEAH-box helicase 32 (putative))
- GLT8D1 (glycosyltransferase 8 domain containing 1)
- UBE2A (ubiquitin conjugating enzyme E2 A)
- TPX2 (TPX2 microtubule nucleation factor)
- ACAT2 (acetyl-CoA acetyltransferase 2)
- PDXDC1 (pyridoxal dependent decarboxylase domain containing 1)
- RMP64 (ribonuclease MRP subunit p64)
- DIMT1 (DIM1 rRNA methyltransferase and ribosome maturation factor)
- RAD9A (RAD9 checkpoint clamp component A)
- HSD17B6 (hydroxysteroid 17-beta dehydrogenase 6)
- LPO (lactoperoxidase)
- AKTIP (AKT interacting protein)
- ACOT13 (acyl-CoA thioesterase 13)
- PRKDC (protein kinase, DNA-activated, catalytic subunit)
- FANCD2OS (FANCD2 opposite strand)
- PMCH (pro-melanin concentrating hormone)
- SYCP3 (synaptonemal complex protein 3)
- FANCL (FA complementation group L)
- GLIPR1 (GLI pathogenesis related 1)
- LHFPL5 (LHFPL tetraspan subfamily member 5)
- CCL15 (C-C motif chemokine ligand 15)
- RNF214 (ring finger protein 214)
- SLC4A4 (solute carrier family 4 member 4)
- GLRX2 (glutaredoxin 2)
- MAP3K12 (mitogen-activated protein kinase kinase kinase 12)
- RFC5 (replication factor C subunit 5)
- PMEL (premelanosome protein)
- POU5F1 (POU class 5 homeobox 1)
- FARP1 (FERM, ARH/RhoGEF and pleckstrin domain protein 1)
- PIH1D2 (PIH1 domain containing 2)
- DCLRE1C (DNA cross-link repair 1C)
- FBXO11 (F-box protein 11)
- SNAPC3 (small nuclear RNA activating complex polypeptide 3)
- TLE5 (TLE family member 5, transcriptional modulator)
- PIAS1 (protein inhibitor of activated STAT 1)
- LRRC39 (leucine rich repeat containing 39)
- ARHGDIB (Rho GDP dissociation inhibitor beta)
- ERN2 (endoplasmic reticulum to nucleus signaling 2)
- WSB2 (WD repeat and SOCS box containing 2)
- ANP32B (acidic nuclear phosphoprotein 32 family member B)
- KANK1 (KN motif and ankyrin repeat domains 1)
- MCM7 (minichromosome maintenance complex component 7)
- MIA3 (MIA SH3 domain ER export factor 3)
- IPPK (inositol-pentakisphosphate 2-kinase)
- ATG7 (autophagy related 7)
- SYNC (syncoilin, intermediate filament protein)
- C6orf120 (chromosome 6 open reading frame 120)
- ZWINT (ZW10 interacting kinetochore protein)
